CPC005 HA1E 24H-fgin-1-27-10.0
Homo sapiens, Enrichr library LINCS L1000 Chem Pert

Set type: genes differentially expressed after treatment with a drug or compound
Resource: https://clue.io/

Up-regulated or higher (49):
CD164, COX7A2, ATG3, PLCE1, ZXDB, CRB1, CDKN1C, SPR, CINP, PAX4, CLTA, PDGFRA, ZSCAN32, RALBP1, KIAA0319L, ITCH, C2CD2L, WASHC3, CDHR1, MOG, ARF6, BRD3OS, IL5RA, EIF2B3, HSPB6,
STUM, MYO1F, ACAD8, INHBE, CIZ1, IFT122, CTDP1, SYNRG, ABHD4, MAP7D3, EXT1, EPHA7, P2RY13, OR2W1, KCNJ5, B3GALT1, CASKIN2, KCND3, NRXN2, PTN, PTMA, HSPA13, ABCA1, ZXDC

Down-regulated or lower (49):
- ABCG1 (ATP binding cassette subfamily G member 1)
- ABLIM1 (actin binding LIM protein 1)
- APBA1 (amyloid beta precursor protein binding family A member 1)
- ARHGEF2 (Rho/Rac guanine nucleotide exchange factor 2)
- ARIH1 (ariadne RBR E3 ubiquitin protein ligase 1)
- ATP9A (ATPase phospholipid transporting 9A)
- B4GALT7 (beta-1,4-galactosyltransferase 7)
- BABAM2 (BRISC and BRCA1 A complex member 2)
- BEX4 (brain expressed X-linked 4)
- CCDC92 (coiled-coil domain containing 92)
- CD7 (CD7 molecule)
- CLDN14 (claudin 14)
- COLGALT2 (collagen beta(1-O)galactosyltransferase 2)
- CYP51A1 (cytochrome P450 family 51 subfamily A member 1)
- CYSLTR2 (cysteinyl leukotriene receptor 2)
- DDX6 (DEAD-box helicase 6)
- DMP1 (dentin matrix acidic phosphoprotein 1)
- ELN (elastin)
- ERG (ETS transcription factor ERG)
- FAM224A (family with sequence similarity 224 member A)
- FGF18 (fibroblast growth factor 18)
- FRZB (frizzled related protein)
- GFER (growth factor, augmenter of liver regeneration)
- H4C4 (H4 clustered histone 4)
- HDC (histidine decarboxylase)
- IPO7 (importin 7)
- KCTD5 (potassium channel tetramerization domain containing 5)
- KLHL23 (kelch like family member 23)
- MLLT11 (MLLT11 transcription factor 7 cofactor)
- NALF2 (NALCN channel auxiliary factor 2)
- NTRK2 (neurotrophic receptor tyrosine kinase 2)
- POLR1HASP (POLR1H antisense, pseudogene)
- PPIG (peptidylprolyl isomerase G)
- RBPJ (recombination signal binding protein for immunoglobulin kappa J region)
- RIGI (RNA sensor RIG-I)
- STAMBP (STAM binding protein)
- TMEM109 (transmembrane protein 109)
- XPNPEP2 (X-prolyl aminopeptidase 2)
- ZNF821 (zinc finger protein 821)
- ZNF83 (zinc finger protein 83)
- ZNF839 (zinc finger protein 839)
- ZNF84 (zinc finger protein 84)
- ZNF862 (zinc finger protein 862)
- ZNF93 (zinc finger protein 93)
- ZNHIT1 (zinc finger HIT-type containing 1)
- ZPBP (zona pellucida binding protein)
- ZRSR2 (zinc finger CCCH-type, RNA binding motif and serine/arginine rich 2)
- ZSCAN12 (zinc finger and SCAN domain containing 12)
- ZYX (zyxin)
